Gene list: LJP008 HT29 24H-UNC0638-10
Species: Homo sapiens
Database: Enrichr library LINCS L1000 Chem Pert
Set type: genes differentially expressed after treatment with a drug or compound
Resource: https://clue.io/

Up-regulated or higher (99):
ABHD4, ACBD3, AGR2, AKR1C1, ARHGEF2, ATP6AP1, ATP6V0C, ATP6V0D1, ATP6V0E1, BIRC3, BLVRB, CD36, CDKN1A, CEACAM6, CEBPA, CLDN4, COL15A1, COL2A1, CRISP3, CTSA, CTSL, CXCL8, CYTH1, DDIT3, DDIT4,
DNAJB9, DUSP3, DUSP5, EIF2AK3, FAM50A, FGF13, FLNA, FOSL1, FOSL2, FOXO4, GDF15, GEM, GFPT1, GLRX, GRN, H1-0, HBB, HERPUD1, HMOX1, HPSE, HSPA6, IDS, IER3, IGF2BP3, IL6R,
IL6ST, KCNK1, KRT16, KRT6A, LAMB3, LCP2, MAP1B, MAP1LC3B, MAP3K8, MIR22HG, MSX1, MVP, NBPF10, NEAT1, NEU1, NFKBIA, NPC1, NUPR1, PERP, PHLDA1, PI3, POR, PROM1, PRSS8, PSAP,
PTX3, RASSF2, RIOK3, RNMT, RRAGC, RRAGD, S100A7, SCPEP1, SFN, SHC1, SLC2A1, SLC2A3, SOX9, SQSTM1, STC1, SYT17, TFE3, TNFAIP3, TNFRSF10B, TOX3, TPP1, TSC22D2, TUFT1, WIPI1

Down-regulated or lower (62):
- A2M (alpha-2-macroglobulin)
- ADD3 (adducin 3)
- ADGRE5 (adhesion G protein-coupled receptor E5)
- BIRC5 (baculoviral IAP repeat containing 5)
- CA12 (carbonic anhydrase 12)
- CASP6 (caspase 6)
- CCNA2 (cyclin A2)
- CCNB2 (cyclin B2)
- CD320 (CD320 molecule)
- CDC45 (cell division cycle 45)
- CDK1 (cyclin dependent kinase 1)
- CLNS1A (chloride nucleotide-sensitive channel 1A)
- CYB5A (cytochrome b5 type A)
- DCN (decorin)
- DCXR (dicarbonyl and L-xylulose reductase)
- DDAH1 (dimethylarginine dimethylaminohydrolase 1)
- EFEMP1 (EGF-like fibulin extracellular matrix protein 1)
- EZH2 (enhancer of zeste 2 polycomb repressive complex 2 subunit)
- FABP1 (fatty acid binding protein 1)
- FKBP5 (FKBP prolyl isomerase 5)
- GINS2 (GINS complex subunit 2)
- GNG11 (G protein subunit gamma 11)
- GRIA2 (glutamate ionotropic receptor AMPA type subunit 2)
- GSTT1 (glutathione S-transferase theta 1)
- HACD3 (3-hydroxyacyl-CoA dehydratase 3)
- HADH (hydroxyacyl-CoA dehydrogenase)
- HSPA8 (heat shock protein family A (Hsp70) member 8)
- IMPDH2 (inosine monophosphate dehydrogenase 2)
- KIF20A (kinesin family member 20A)
- LOXL1 (lysyl oxidase like 1)
- LSM5 (LSM5 homolog, U6 small nuclear RNA and mRNA degradation associated)
- LUM (lumican)
- MAD2L1 (mitotic arrest deficient 2 like 1)
- MAOA (monoamine oxidase A)
- MYCBP (MYC binding protein)
- NARS2 (asparaginyl-tRNA synthetase 2, mitochondrial)
- NME1 (NME/NM23 nucleoside diphosphate kinase 1)
- NPM1 (nucleophosmin 1)
- NPY1R (neuropeptide Y receptor Y1)
- NR1H2 (nuclear receptor subfamily 1 group H member 2)
- NR2F2 (nuclear receptor subfamily 2 group F member 2)
- NUP85 (nucleoporin 85)
- ODC1 (ornithine decarboxylase 1)
- PAICS (phosphoribosylaminoimidazole carboxylase and phosphoribosylaminoimidazolesuccinocarboxamide synthase)
- PCLAF (PCNA clamp associated factor)
- PPIC (peptidylprolyl isomerase C)
- PSMG1 (proteasome assembly chaperone 1)
- PXMP2 (peroxisomal membrane protein 2)
- RANBP1 (RAN binding protein 1)
- RFC3 (replication factor C subunit 3)
- RXYLT1 (ribitol xylosyltransferase 1)
- SCCPDH (saccharopine dehydrogenase (putative))
- SMYD3 (SET and MYND domain containing 3)
- SPINK1 (serine peptidase inhibitor Kazal type 1)
- SRSF7 (serine and arginine rich splicing factor 7)
- SUCLG2 (succinate-CoA ligase GDP-forming subunit beta)
- THAP12 (THAP domain containing 12)
- TNNT1 (troponin T1, slow skeletal type)
- TOP2A (DNA topoisomerase II alpha)
- TRIP13 (thyroid hormone receptor interactor 13)
- UBE2C (ubiquitin conjugating enzyme E2 C)
- WNT5A (Wnt family member 5A)
